# CPC001 PC3 6H-trichostatin a-10.0

Organism: Homo sapiens
Source: Enrichr library LINCS L1000 Chem Pert
Set type: genes differentially expressed after treatment with a drug or compound
Resource: https://clue.io/

Up-regulated or higher (208):
AAK1 ABI2 ABR ACKR4 ACLY ADCK2 ADD3 ADGRL4 ADI1 AHCYL2 AIMP1 AKAP17A AKAP8L AKR1C2 AKR1C3 ALAD ALDH7A1 ALOX15 AMPH ANGEL2 ANGPTL2 ANKRA2 AP1S1 AP2B1 APBB2
APOE ARHGAP11A ARHGAP28 ARID1A ARL4C ARSD ATP5MJ BCL6 BHMT2 BMP15 BNIP3 BZW1 C6orf47 CA12 CA5BP1 CACNA1D CALCRL CALD1 CAPN10 CAPN9 CAST CCDC144A CCKBR CCNA1 CCND1
CCND2 CD33 CD4 CD80 CD8B CDK10 CDKL3 CDKN2A CEP170 CEP57 CHMP4A CHRDL1 CIB2 CLCN7 CMPK1 CNOT3 CNOT8 COCH COL11A1 COL18A1 COL1A1 COPS7B COPS8 CORO1A CPNE3
CPNE6 CREG1 CRISP1 CTNNA1 CYLD CYP2E1 CYP2R1 DCAF17 DDX42 DDX52 DHRS12 DHX38 DICER1 DNAH3 DNMT1 DNMT3L DOCK2 DPT DR1 DRD1 DST DTX2 EDA EPHX2 EPOR
ETAA1 EXOG FAM182B FBXL12 FBXO24 FBXO9 FSHB FUT1 FZD9 GABRA6 GADD45A GBE1 GNAI3 GRK6 GRWD1 GYG2 HEG1 HIC2 HOXB9 HSPA1L HSPH1 HTR5A IER3 IFI44L IFNW1
IFT74 IGHM IL22RA1 IL27RA ISOC1 ITPR1 JMJD7 KHDRBS3 KIF18B KLHL35 LAMA3 LAMP1 LAP3 LASP1 LEPR LRPAP1 LYN MAP2K2 MEIS3P1 MELK MSX1 MTERF3 MTMR7 MVP NAXD
NBR1 NCR3 NOL3 NOTCH1 NOTCH2 NPEPL1 NPTN NPTX1 NR0B1 NR0B2 NR3C1 NR4A2 NRG1 NRXN3 NUDCD3 OGFRL1 PAGR1 PATJ PBX1 PLPBP PLS1 PMEPA1 POU3F2 PPP1R14B PPP2R3B
PROS1 PRPF18 PRY PTK2B PTMA PTPRF PXMP2 REEP4 RETREG2 REX1BD RPA1 RREB1 SFRP1 SPIDR SPINK2 SRC TAF4 TAF7L TAF9B TAFAZZIN TCP11L1 TGFB2 TGM2 TMEM97 UBE2C
UBR7 WASHC3 XK XRCC4 ZNF355P ZNF492 ZNF512B ZNF586

Down-regulated or lower (111):
LINC01565, CROCC, CASP10, GNPDA1, EED, GOSR2, FBN1, GABRP, DKK3, DCAF7, ARHGAP44, DDX46, BHLHE40, BMP1, ERLIN1, EXOSC4, DDX43, KIF14, TMCO1, NOSIP, CASP3, CDKN1C, NTRK2, NMT1, ITPR2,
CDK5RAP3, HLA-DMA, FHL2, COL4A6, ACTR2, GPR161, CSRP1, DNAJC4, CISD1, BTG3, CHD3, NIPSNAP1, RFX5, ADSL, GAPDH, PNMA2, ILK, CGGBP1, ELK4, ARHGAP32, PHKB, CLIC3, H2BC12L, PC, AURKA,
EPHA2, NUS1P3, HLTF, BMP4, PMS2P3, POLR2E, GABRR2, ACTR5, SH3BP5, LYRM1, CDH18, ASB1, RECK, CADM4, BABAM2, AMACR, ASMT, ARHGAP25, HLF, OXCT1, S100A13, CSPG5, DSP, BAHCC1, PIGV,
HROB, JPT2, NUP133, FOXG1, KRT8P12, DMAC2L, TMEM109, ABCG1, PRR15L, SYDE1, LPGAT1, CYFIP2, PTPRK, MAPKAPK2, CHORDC1, DDX3X, ERAP2, RPN1, SASH3, BMP6, AASDHPPT, NUSAP1, C1orf56, RUVBL1, B3GALT1,
ESR2, LRRC14, CYP1A1, CLDN7, EHD1, FBXW10B, PCM1, JMJD6, DCLK2, RERE, DCAF6
